Organism: Homo sapiens
Source: Enrichr library LINCS L1000 Chem Pert
Set type: genes differentially expressed after treatment with a drug or compound
Resource: https://clue.io/

Up-regulated or higher (63):
- AASS (aminoadipate-semialdehyde synthase)
- ABCA4 (ATP binding cassette subfamily A member 4)
- ABHD5 (abhydrolase domain containing 5, lysophosphatidic acid acyltransferase)
- ADH5 (alcohol dehydrogenase 5 (class III), chi polypeptide)
- ANK1 (ankyrin 1)
- APC2 (APC regulator of Wnt signaling pathway 2)
- ARHGAP19 (Rho GTPase activating protein 19)
- ARHGAP22 (Rho GTPase activating protein 22)
- ATP5F1D (ATP synthase F1 subunit delta)
- BNIP3 (BCL2 interacting protein 3)
- BRD3OS (BRD3 opposite strand)
- C19orf53 (chromosome 19 open reading frame 53)
- C5 (complement C5)
- CALU (calumenin)
- CBFA2T2 (CBFA2/RUNX1 partner transcriptional co-repressor 2)
- CDC25B (cell division cycle 25B)
- CPD (carboxypeptidase D)
- CSF3R (colony stimulating factor 3 receptor)
- CXCR4 (C-X-C motif chemokine receptor 4)
- DCAF11 (DDB1 and CUL4 associated factor 11)
- DICER1 (dicer 1, ribonuclease III)
- DNAH6 (dynein axonemal heavy chain 6)
- DNASE2 (deoxyribonuclease 2, lysosomal)
- DPP3 (dipeptidyl peptidase 3)
- EPS8L2 (EPS8 signaling adaptor L2)
- ERAL1 (Era like 12S mitochondrial rRNA chaperone 1)
- ERLIN1 (ER lipid raft associated 1)
- FAIM (Fas apoptotic inhibitory molecule)
- FAM135A (family with sequence similarity 135 member A)
- FLJ42627 (uncharacterized LOC645644)
- GHR (growth hormone receptor)
- GP6 (glycoprotein VI platelet)
- GRN (granulin precursor)
- GUCY1B1 (guanylate cyclase 1 soluble subunit beta 1)
- GUCY1B2 (guanylate cyclase 1 soluble subunit beta 2 (pseudogene))
- HNRNPA3 (heterogeneous nuclear ribonucleoprotein A3)
- HOXB8 (homeobox B8)
- HSPH1 (heat shock protein family H (Hsp110) member 1)
- IDH2 (isocitrate dehydrogenase (NADP(+)) 2)
- IFT122 (intraflagellar transport 122)
- JUN (Jun proto-oncogene, AP-1 transcription factor subunit)
- KCND3 (potassium voltage-gated channel subfamily D member 3)
- KLHL9 (kelch like family member 9)
- LOC100170939
- MAB21L1 (mab-21 like 1)
- MELK (maternal embryonic leucine zipper kinase)
- METTL4 (methyltransferase 4, N6-adenosine)
- NKAPD1 (NKAP domain containing 1)
- NOX1 (NADPH oxidase 1)
- NOX4 (NADPH oxidase 4)
- NR4A3 (nuclear receptor subfamily 4 group A member 3)
- NRIP3 (nuclear receptor interacting protein 3)
- OAS1 (2'-5'-oligoadenylate synthetase 1)
- PLCE1 (phospholipase C epsilon 1)
- PRB1 (proline rich protein BstNI subfamily 1)
- PTK2B (protein tyrosine kinase 2 beta)
- RRN3 (RNA polymerase I transcription factor RRN3)
- SMYD3 (SET and MYND domain containing 3)
- SPAG7 (sperm associated antigen 7)
- TBC1D9 (TBC1 domain family member 9)
- TCP11L1 (t-complex 11 like 1)
- TIMCC (TIM double twin CX3C motif chaperone)
- TLCD3A (TLC domain containing 3A)

Down-regulated or lower (35):
- AAGAB (alpha and gamma adaptin binding protein)
- ADAM28 (ADAM metallopeptidase domain 28)
- AKT1 (AKT serine/threonine kinase 1)
- AKT3 (AKT serine/threonine kinase 3)
- BCR (BCR activator of RhoGEF and GTPase)
- CALU (calumenin)
- CCL5 (C-C motif chemokine ligand 5)
- CD59 (CD59 molecule (CD59 blood group))
- CD80 (CD80 molecule)
- CD86 (CD86 molecule)
- CELA2B (chymotrypsin like elastase 2B)
- CHIC2 (cysteine rich hydrophobic domain 2)
- CRB1 (crumbs cell polarity complex component 1)
- CYFIP2 (cytoplasmic FMR1 interacting protein 2)
- DHX29 (DExH-box helicase 29)
- EGFR (epidermal growth factor receptor)
- EHMT1 (euchromatic histone lysine methyltransferase 1)
- FAM13A (family with sequence similarity 13 member A)
- FOXD2 (forkhead box D2)
- GREM2 (gremlin 2, DAN family BMP antagonist)
- HADHB (hydroxyacyl-CoA dehydrogenase trifunctional multienzyme complex subunit beta)
- HNRNPH2 (heterogeneous nuclear ribonucleoprotein H2)
- ICAM3 (intercellular adhesion molecule 3)
- IL16 (interleukin 16)
- LPAL2 (lipoprotein(a) like 2 (pseudogene))
- LPGAT1 (lysophosphatidylglycerol acyltransferase 1)
- LSR (lipolysis stimulated lipoprotein receptor)
- MYL9 (myosin light chain 9)
- NNT (nicotinamide nucleotide transhydrogenase)
- OXCT1 (3-oxoacid CoA-transferase 1)
- PLCB3 (phospholipase C beta 3)
- PSMB10 (proteasome 20S subunit beta 10)
- SLC75A1 (solute carrier family 75 member 1)
- SMNDC1 (survival motor neuron domain containing 1)
- STAT5B (signal transducer and activator of transcription 5B)

Gene set: CPC007 VCAP 6H-BRD-A47816767-10.0
